CRCGN016_MCF10A.WT.HP_24H:J01
Homo sapiens, Harmonizome dataset Carcinogenome Chemical Perturbation Carcinogenicity Signatures

tiabendazole 101.47 um perturbation at 24 h in MCF10A.WT.HP (Carcinogenome)

Set type: small molecule perturbation
Association: gene-small molecule perturbation associations by differential expression of gene following small molecule perturbation
Measurement: gene expression by L1000 assay

Increased expression (8):
- FKBP14 (FKBP prolyl isomerase 14)
- PPARG (peroxisome proliferator activated receptor gamma)
- NUP133 (nucleoporin 133)
- CTNNAL1 (catenin alpha like 1)
- PRR7 (proline rich 7, synaptic)
- SLC25A13 (solute carrier family 25 member 13)
- HMOX1 (heme oxygenase 1)
- DHRS2 (dehydrogenase/reductase 2)

Decreased expression (12):
S100A8, DYNLT3, UFM1, CCNB1, OXA1L, SNCA, ARID4B, COG2, FAIM, ITGAE, GADD45B, RPIA
